# met-enkephalinrgl

Organism: Homo sapiens
Source: Harmonizome dataset LINCS L1000 CMAP Chemical Perturbation Consensus Signatures
Set type: small molecule perturbation
Association: gene-small molecule associations by differential expression of gene following small molecule perturbation
Measurement: gene expression by L1000 assay

Increased expression (1):
SNAP25
